Set: AC-29-ZR23_0.1uM
Species: Homo sapiens
Database: Harmonizome dataset NIBR DRUG-seq U2OS MoA Box Gene Expression Profiles
Description: Dose=0.1uM, Nicotine, Nicotinic alpha7 Partial Agonists targeting CHRNA3, CHRNB4 (Novartis, 89594)
Link: https://pubchem.ncbi.nlm.nih.gov/compound/89594
Set type: drug perturbation
Association: gene-drug perturbation associations by differential expression of gene following drug perturbation
Measurement: gene expression by RNA-seq

Increased expression (9):
FKBP1A, ANAPC11, RPL37, GPX4, LGALS3BP, VIM, RPL27A, ANXA2, APRT
